Organism: Homo sapiens
Source: Enrichr library RNAseq Automatic GEO Signatures Human
Set type: genes differentially expressed between conditions of a GEO RNA-seq study

Up-regulated or higher (250):
AAGAB, ABCC9, ABHD4, ACOT13, ACSL4, ADAM12, ADGRL1, AFF3, AIG1, AKR1C3, ALDOC, ALX1, ANGPTL2, ANGPTL4, ANGPTL8, ANOS1, ANXA2, APOB, AR, ARHGAP31, ARHGEF10, ARHGEF7, ASPNAT, ATF3, ATP10A,
ATR, ATRN, B4GALT5, BBOX1, BCL7B, BIRC6, BMP2K, BRD2, BZW2, C14orf39, CALB2, CAPZA2, CCDC107, CCDC71L, CCDC91, CCN5, CCND1, CCPG1, CD46, CDC14B, CDC42EP3, CERT1, CHI3L2, CLIP3, CLSTN2,
COL8A1, CORO2B, CPEB2, CPM, CPNE2, CREB3L2, CRIM1, CTIF, DDI2, DDR2, DIXDC1, DKK2, DLGAP4, DMD, DMGDH, DMRT2, DMRT3, DNAAF9, DOCK11, DUSP14, DYNLL2, EIF3J, EN1, ENPP1, EOGT,
ERBB4, ESR2, ETF1, EXOC3L2, FADS3, FAM53C, FAT1, FBLN2, FEN1, FITM2, FNDC1, GALNT1, GALNT13, GAS2L2, GATA3, GCC1, GIPC1, GLIPR2, GPC1, HABP4, HERPUD1, HOXA10, HOXA6, HOXA9, HOXC10,
HOXC4, HOXC6, HOXC8, HOXC9, HOXD4, HOXD8, HSPA2, IER3, ILRUN, INF2, INHBB, IRF1, IRF8, IRX1, IRX2, IRX2-DT, IRX3, IRX5, ITIH5, ITPK1, ITPR1, ITPRIPL2, KATNAL1, KCTD20, KIAA0040,
KIAA0232, KIF1B, KLHDC7A, KLHL15, LAMB3, LAPTM4A, LASP1, LIMS1, LOXL4, LRIF1, LRP5, LSMEM1, MAP2K1, MAPK8IP1, MCAM, MEX3C, MGLL, MICALL1, MIDN, MMP24OS, MRNIP, MRTFB, MSTO1, MYADM, MYH10,
MYLIP, MYOF, NACC1, NAV1, NEK7, NFIX, NIN, NMUR1, NNAT, NRN1, NSD2, NTM, NTRK2, NUDT7, OLFM2, PAPSS1, PCLO, PDE11A, PEAK1, PHKG1, PITX2, PLA2G15, PLA2G2A, PLAA, PLPP7,
PPP1R3B, PSMD7, PSME4, PTP4A1, PTPRM, PXDC1, PYGB, PYROXD2, RAB33B, RBM3, RGN, RGPD8, RHOBTB1, RND1, RP1-95L4.4, RP11-651P23.4, RTL6, RTN4RL1, SACK1G, SCCPDH, SEL1L, SEMA3G, SEPTIN11, SERTAD1, SESN2,
SGCB, SGCD, SHMT1, SHOX2, SIM1, SIX1, SLC38A12, SLC39A11, SNCG, SNN, SNTB2, SPAG17, SPARC, SPTY2D1, STEEP1, STK38, STX11, STXBP5, SYNC, TBC1D16, TBX15, TBX18, TBX4, THAP12, TM9SF1,
TMEM43, TMEM47, TOB1, TP53INP2, TPRG1, TUBA1C, TUBA8, TUBB2A, TUBB2B, TUBB4B, TVP23C-CDRT4, TWIST1, UBE2A, UBE2S, UBE3C, UGP2, UHMK1, USP24, WDPCP, ZBTB47, ZCCHC24, ZFHX3, ZFHX4, ZNF219, ZNF449

Down-regulated or lower (250):
ABCA9, ABI3, AC025335.1, ADA2, ADAP2, ADCY3, ADRA1B, AGK, AIP, ALOX15, ALOX5, ANXA8, AP1G2, ARAP2, ARHGAP11B, ARHGAP25, ARHGAP30, ARHGEF4, ARL4C, ARRB2, ASPN, ATP1A1, BARX1, BICDL1, BIN2,
BMF, BNC1, BOC, BTK, C1QA, C1QB, C1QC, C2, C7, CA3, CD14, CD163, CD200R1, CD300A, CD33, CD4, CD68, CD74, CD84, CDC50B, CDK18, CFP, CGN, CGNL1, CHCHD10,
CKMT1B, CLEC10A, CLEC7A, CLSTN1, CMKLR1, COX7C, CPVL, CSF1R, CTB-50L17.10, CTSH, CTSS, CXADR, CYBB, CYTH4, D2HGDH, DACT2, DAPK1, DCN, DNM1, DOK2, DPP4, EBF2, EMILIN2, EMP3, ERP29,
EVI2B, EYA2, EZR, FAM20A, FBLN1, FCER1G, FCGR3A, FCGRT, FES, FKBP7, FN1, FOLR2, FRMD4B, FZD3, GAS6, GATA2, GFRA1, GIMAP1-GIMAP5, GOLGA8J, GOLGA8K, GPC4, GPNMB, GREM1, HAND2, HAUS5,
HCK, HDDC2, HK3, HLA-DPA1, HLA-DPB1, HLA-DRA, HLA-DRB1, HLX, HOXA4, HOXB4, HSD17B6, IFI30, IFIT3, IGF2, IGFBP3, IGHG2, IGHG3, IGHG4, IGSF9, IL10RA, INTU, ITGAM, ITIH4, ITLN1, KAT2A,
KIAA1755, KLK7, KRT19, LAMB1, LAPTM5, LDOC1, LEPR, LGMN, LHFPL6, LILRB2, LILRB5, LPAR6, LST1, LUM, LYVE1, LYZ, MAF, MAMDC2, MAN1C1, MAP4K1, MARCO, MEIS1, METAP1D, MOV10, MROH7,
MS4A6A, MS4A7, MSLN, MSR1, MT-ND3, MTATP6P1, MTCO1P12, MUC16, MYL6B, NCF1, NCF2, NCKAP1L, NDUFB1, NEGR1, NPL, NR2F1, NT5E, OAS3, OGN, ORAI3, OSR1, OXER1, P2RX7, PAMR1, PARM1,
PDE1A, PDK4, PKHD1L1, PLCB2, PODN, POU2F2, PRKCA, PRRT1, PRSS23, PSD4, PTAFR, PTGFRN, PTPN6, PTPRO, RAP1GAP2, RARRES1, RGL3, RGS10, RGS4, RNASE1, ROR2, RPS19, RPS27A, RPS3, RSPO1,
RXRG, SECTM1, SERTM1, SH3PXD2A, SHROOM3, SIGLEC1, SIRPB2, SIX2, SLC11A1, SLC14A1, SLC28A3, SLC37A2, SLC7A7, SLFN11, SLPI, SNCA, SNRPN, SPI1, SSR4, STAB1, STARD4, SULT1C4, TBXAS1, TCF21, TGFBI,
THBS2, TIMD4, TIMP1, TLR7, TMEM176A, TMEM176B, TMEM255A, TMEM273, TNFSF13, TNXB, TPM1, TREM2, TSPOAP1, TTC34, TYROBP, UBA7, ULK4P3, UPK1B, UPK3B, UQCRH, VAMP8, VSIG4, WEE1, WT1, ZNF334

Gene list: Developmental Origins Subcutaneous Visceral GSE110820 1
Study: GSE110820
